Organism: Homo sapiens
Source: Harmonizome dataset Tahoe Therapeutics Tahoe 100M Perturbation Atlas
Set type: drug perturbation
Association: gene-drug perturbation associations by differential expression of gene following drug perturbation
Measurement: gene expression by RNA-seq

Increased expression (100):
- NDRG1 (N-myc downstream regulated 1)
- IGFBP3 (insulin like growth factor binding protein 3)
- SPOCK1 (SPARC (osteonectin), cwcv and kazal like domains proteoglycan 1)
- CXCL8 (C-X-C motif chemokine ligand 8)
- COL6A3 (collagen type VI alpha 3 chain)
- MT2A (metallothionein 2A)
- SERPINE1 (serpin family E member 1)
- LOX (lysyl oxidase)
- EEF2 (eukaryotic translation elongation factor 2)
- BNIP3L (BCL2 interacting protein 3 like)
- FMNL2 (formin like 2)
- TGFBI (transforming growth factor beta induced)
- JARID2 (jumonji and AT-rich interaction domain containing 2)
- FLNA (filamin A)
- HIPK2 (homeodomain interacting protein kinase 2)
- CALR (calreticulin)
- RPS3 (ribosomal protein S3)
- RPS12 (ribosomal protein S12)
- RACK1 (receptor for activated C kinase 1)
- MMAB (metabolism of cobalamin associated B)
- RPL35A (ribosomal protein L35a)
- TTC3 (tetratricopeptide repeat domain 3)
- RPS8 (ribosomal protein S8)
- ACTG1 (actin gamma 1)
- PDE10A (phosphodiesterase 10A)
- SEC61A1 (SEC61 translocon subunit alpha 1)
- RAB2A (RAB2A, member RAS oncogene family)
- DPYSL2 (dihydropyrimidinase like 2)
- NALF1 (NALCN channel auxiliary factor 1)
- EGFR (epidermal growth factor receptor)
- CADM1 (cell adhesion molecule 1)
- PLEC (plectin)
- FGFR1 (fibroblast growth factor receptor 1)
- NFE2L1 (NFE2 like bZIP transcription factor 1)
- RPL37A (ribosomal protein L37a)
- HIVEP2 (HIVEP zinc finger 2)
- FTH1 (ferritin heavy chain 1)
- GFPT1 (glutamine--fructose-6-phosphate transaminase 1)
- RABGEF1 (RAB guanine nucleotide exchange factor 1)
- EFNA5 (ephrin A5)
- ITPR3 (inositol 1,4,5-trisphosphate receptor type 3)
- RPL23 (ribosomal protein L23)
- HOOK2 (hook microtubule tethering protein 2)
- HYCC1 (hyccin PI4KA lipid kinase complex subunit 1)
- TRIO (trio Rho guanine nucleotide exchange factor)
- RAB7A (RAB7A, member RAS oncogene family)
- LOXL2 (lysyl oxidase like 2)
- LPP (LIM domain containing preferred translocation partner in lipoma)
- RPN1 (ribophorin I)
- URI1 (URI1 prefoldin like chaperone)
- ATP13A3 (ATPase 13A3)
- IGF2BP2 (insulin like growth factor 2 mRNA binding protein 2)
- RALY (RALY heterogeneous nuclear ribonucleoprotein)
- ERO1A (endoplasmic reticulum oxidoreductase 1 alpha)
- AKAP9 (A-kinase anchoring protein 9)
- IARS1 (isoleucyl-tRNA synthetase 1)
- COL6A2 (collagen type VI alpha 2 chain)
- NAV2 (neuron navigator 2)
- RASA2 (RAS p21 protein activator 2)
- PABPC1 (poly(A) binding protein cytoplasmic 1)
- RPL26 (ribosomal protein L26)
- ZSWIM6 (zinc finger SWIM-type containing 6)
- STC2 (stanniocalcin 2)
- ARIH1 (ariadne RBR E3 ubiquitin protein ligase 1)
- PGM3 (phosphoglucomutase 3)
- EIF2S2 (eukaryotic translation initiation factor 2 subunit beta)
- MRPS6 (mitochondrial ribosomal protein S6)
- GNAS (GNAS complex locus)
- BACE2 (beta-secretase 2)
- TSC22D2 (TSC22 domain family member 2)
- RPL37 (ribosomal protein L37)
- SF3B1 (splicing factor 3b subunit 1)
- COG5 (component of oligomeric golgi complex 5)
- PTPRF (protein tyrosine phosphatase receptor type F)
- ANKRD11 (ankyrin repeat domain 11)
- ESYT2 (extended synaptotagmin 2)
- MRTFA (myocardin related transcription factor A)
- GNAI3 (G protein subunit alpha i3)
- CTBP2 (C-terminal binding protein 2)
- RPL30 (ribosomal protein L30)
- SLC2A1 (solute carrier family 2 member 1)
- UBA6 (ubiquitin like modifier activating enzyme 6)
- ITGB5 (integrin subunit beta 5)
- CAMTA1 (calmodulin binding transcription activator 1)
- KCNMA1 (potassium calcium-activated channel subfamily M alpha 1)
- ANO10 (anoctamin 10)
- TNKS (tankyrase)
- GARS1 (glycyl-tRNA synthetase 1)
- RPL36 (ribosomal protein L36)
- CHD1 (chromodomain helicase DNA binding protein 1)
- CDK13 (cyclin dependent kinase 13)
- PDIA5 (protein disulfide isomerase family A member 5)
- HMGA2 (high mobility group AT-hook 2)
- SRP54 (signal recognition particle 54)
- WRN (WRN RecQ like helicase)
- ITGA5 (integrin subunit alpha 5)
- AGO3 (argonaute RISC catalytic component 3)
- UGCG (UDP-glucose ceramide glucosyltransferase)
- IGF2 (insulin like growth factor 2)
- HUWE1 (HECT, UBA and WWE domain containing E3 ubiquitin protein ligase 1)

Decreased expression (100):
COL1A1, GAPDH, COL1A2, FN1, HSPA5, PSD3, TIMP3, PTMA, CANX, IL6ST, TPM4, NKAIN3, DPYD, SPARC, CALD1, RPS6, AHNAK, VIM, PDE4D, LTBP1, IER3, DPYSL3, MAP1B, CLIC4, TMSB4X,
ZBTB20, ALCAM, ITGA2, VCAN, TPM1, UBC, TNIP1, MYH9, EXT1, STAT1, DST, ASPH, YWHAZ, SMAD3, MAML2, SAMD9, HSP90B1, PARP14, WWTR1, TFPI, RRBP1, FNDC3B, CNTN5, SOD2, S100A9,
ITPR2, PALLD, CENPF, NFKBIZ, EDIL3, HAS2, H1-0, SEMA5A, DSTN, FSTL1, CALM2, IL6, PLOD2, S100A10, TMSB10, CD44, HSP90AB1, IRF1, RAD21, HNRNPA2B1, NUCKS1, UBR5, TM4SF1, THY1, ZFPM2,
YWHAQ, CSF1, MX2, P4HA2, EBF1, PAPPA, TPM2, PFKP, P4HA1, VCL, TRPS1, FCHSD2, SEMA3C, B2M, NREP, MARCKS, FBXO32, HMGCS1, STK38L, POTEF, NR3C1, IGFBP7, IFIT3, TENM3, CDH2

Set: Terfenadine_HS-578T
Terfenadine perturbation in HS-578T cell line (Tahoe Therapeutics)
